# LJP005 HEPG2 24H-crizotinib-3.33

Organism: Homo sapiens
Source: Enrichr library LINCS L1000 Chem Pert
Set type: genes differentially expressed after treatment with a drug or compound
Resource: https://clue.io/

Up-regulated or higher (54):
ISG20, CLEC2B, PLAC8, PRAME, FGG, CD47, NRP1, MVP, AKR1C1, ATF3, TACSTD2, TM4SF1, MMP7, ABCB1, PTGDS, TNFSF10, NPC1, FGB, STOM, AKR1C2, TCF7L2, CLCA4, EMP1, B4GALT5, CEACAM1,
USP18, ARL6IP5, SLC7A11, RAB4A, H2BC12, INPP1, IFI44L, CD52, GNG11, CORO1C, ICAM1, SQSTM1, AQP3, KRT13, IFIT1, AAMDC, MXRA7, SCPEP1, OPTN, UGDH, LGALS3BP, IFIT3, AKR1C3, CLU, JMJD6,
TACC2, MAFF, KYNU, GSN

Down-regulated or lower (47):
- ACKR3 (atypical chemokine receptor 3)
- BRCA1 (BRCA1 DNA repair associated)
- C6orf62 (chromosome 6 open reading frame 62)
- CEBPA (CCAAT enhancer binding protein alpha)
- COL1A1 (collagen type I alpha 1 chain)
- COL1A2 (collagen type I alpha 2 chain)
- COL3A1 (collagen type III alpha 1 chain)
- COL5A2 (collagen type V alpha 2 chain)
- DCN (decorin)
- DDIT4 (DNA damage inducible transcript 4)
- DHFR (dihydrofolate reductase)
- DNMT3B (DNA methyltransferase 3 beta)
- DUT (deoxyuridine triphosphatase)
- EZH2 (enhancer of zeste 2 polycomb repressive complex 2 subunit)
- FAM111A (FAM111 trypsin like peptidase A)
- FANCG (FA complementation group G)
- FEN1 (flap structure-specific endonuclease 1)
- FKBP5 (FKBP prolyl isomerase 5)
- GINS2 (GINS complex subunit 2)
- H2AX (H2A.X variant histone)
- HELLS (helicase, lymphoid specific)
- HEPH (hephaestin)
- HSPA8 (heat shock protein family A (Hsp70) member 8)
- ITM2A (integral membrane protein 2A)
- MAFB (MAF bZIP transcription factor B)
- MCM2 (minichromosome maintenance complex component 2)
- MGP (matrix Gla protein)
- MME (membrane metalloendopeptidase)
- NANOG (Nanog homeobox)
- NLGN4X (neuroligin 4 X-linked)
- NPY1R (neuropeptide Y receptor Y1)
- PGK1 (phosphoglycerate kinase 1)
- RAB20 (RAB20, member RAS oncogene family)
- RRM2 (ribonucleotide reductase regulatory subunit M2)
- SCRG1 (stimulator of chondrogenesis 1)
- SERPINA1 (serpin family A member 1)
- SLC29A1 (solute carrier family 29 member 1 (Augustine blood group))
- STEAP3 (STEAP3 metalloreductase)
- TAGLN (transgelin)
- TMT1A (thiol methyltransferase 1A)
- TOP2A (DNA topoisomerase II alpha)
- TSPAN8 (tetraspanin 8)
- TUBB (tubulin beta class I)
- TUBB2B (tubulin beta 2B class IIb)
- TXNIP (thioredoxin interacting protein)
- YWHAE (tyrosine 3-monooxygenase/tryptophan 5-monooxygenase activation protein epsilon)
- ZWINT (ZW10 interacting kinetochore protein)
